# Z32036776

Organism: Homo sapiens
Source: Enrichr library Proteomics Drug Atlas 2023
Set type: proteins whose abundance changes after treatment with a compound
Resource: https://www.nature.com/articles/s41587-022-01539-0

Up-regulated or higher (144):
- ABCC9 (ATP binding cassette subfamily C member 9)
- ADIPOR1 (adiponectin receptor 1)
- AGPAT4 (1-acylglycerol-3-phosphate O-acyltransferase 4)
- AMN1 (antagonist of mitotic exit network 1 homolog)
- ANKRD16 (ankyrin repeat domain 16)
- ARHGEF7 (Rho guanine nucleotide exchange factor 7)
- ASB13 (ankyrin repeat and SOCS box containing 13)
- ATG101 (autophagy related 101)
- ATP6V1E2 (ATPase H+ transporting V1 subunit E2)
- ATXN7L3B (ataxin 7 like 3B)
- AXL (AXL receptor tyrosine kinase)
- B4GALT2 (beta-1,4-galactosyltransferase 2)
- B4GALT3 (beta-1,4-galactosyltransferase 3)
- BANF1 (barrier to autointegration nuclear assembly factor 1)
- BHLHE40 (basic helix-loop-helix family member e40)
- BTG3 (BTG anti-proliferation factor 3)
- CCDC138 (coiled-coil domain containing 138)
- CCND3 (cyclin D3)
- CCNE1 (cyclin E1)
- CCNE2 (cyclin E2)
- CDK10 (cyclin dependent kinase 10)
- CDPF1 (cysteine rich DPF motif domain containing 1)
- CHAC1 (ChaC glutathione specific gamma-glutamylcyclotransferase 1)
- CHN1 (chimerin 1)
- CHSY3 (chondroitin sulfate synthase 3)
- CLK1 (CDC like kinase 1)
- CLK3 (CDC like kinase 3)
- CLK4 (CDC like kinase 4)
- CLN8 (CLN8 transmembrane ER and ERGIC protein)
- COL1A1 (collagen type I alpha 1 chain)
- COL2A1 (collagen type II alpha 1 chain)
- CPA4 (carboxypeptidase A4)
- CPTP (ceramide-1-phosphate transfer protein)
- CYP24A1 (cytochrome P450 family 24 subfamily A member 1)
- DBNL (drebrin like)
- DCBLD1 (discoidin, CUB and LCCL domain containing 1)
- DIABLO (diablo IAP-binding mitochondrial protein)
- DMAC2L (distal membrane arm assembly component 2 like)
- DUOX1 (dual oxidase 1)
- DUSP14 (dual specificity phosphatase 14)
- DXO (decapping exoribonuclease)
- DYNLL2 (dynein light chain LC8-type 2)
- ELOF1 (elongation factor 1)
- ENO1 (enolase 1)
- F2R (coagulation factor II thrombin receptor)
- F3 (coagulation factor III, tissue factor)
- FAM171A2 (family with sequence similarity 171 member A2)
- FAR2 (fatty acyl-CoA reductase 2)
- FASTK (Fas activated serine/threonine kinase)
- FAT4 (FAT atypical cadherin 4)
- FEM1B (fem-1 homolog B)
- FEM1C (fem-1 homolog C)
- FRS2 (fibroblast growth factor receptor substrate 2)
- FTL (ferritin light chain)
- GIN1 (gypsy retrotransposon integrase 1)
- GLRX2 (glutaredoxin 2)
- GPRIN1 (G protein regulated inducer of neurite outgrowth 1)
- GSE1 (Gse1 coiled-coil protein)
- GTF2A2 (general transcription factor IIA subunit 2)
- HIPK3 (homeodomain interacting protein kinase 3)
- HOXA9 (homeobox A9)
- HPCAL4 (hippocalcin like 4)
- HRH1 (histamine receptor H1)
- HSPA8 (heat shock protein family A (Hsp70) member 8)
- ICOSLG (inducible T cell costimulator ligand)
- IDUA (alpha-L-iduronidase)
- IKZF5 (IKAROS family zinc finger 5)
- IQCJ-SCHIP1 (IQCJ-SCHIP1 readthrough)
- ISL2 (ISL LIM homeobox 2)
- ITGB3BP (integrin subunit beta 3 binding protein)
- JAG2 (jagged canonical Notch ligand 2)
- JAGN1 (jagunal vesicle mediated transporter 1)
- KLF2 (KLF transcription factor 2)
- KMT2C (lysine methyltransferase 2C)
- LSM5 (LSM5 homolog, U6 small nuclear RNA and mRNA degradation associated)
- MAP3K12 (mitogen-activated protein kinase kinase kinase 12)
- MARCKS (myristoylated alanine rich protein kinase C substrate)
- MAZ (MYC associated zinc finger protein)
- MED28 (mediator complex subunit 28)
- METTL26 (methyltransferase like 26)
- MFAP3 (microfibril associated protein 3)
- MFAP3L (microfibril associated protein 3 like)
- MINDY4 (MINDY lysine 48 deubiquitinase 4)
- MLH3 (mutL homolog 3)
- NDOR1 (NADPH dependent diflavin oxidoreductase 1)
- NIPA2 (NIPA magnesium transporter 2)
- NR1H2 (nuclear receptor subfamily 1 group H member 2)
- NR4A1 (nuclear receptor subfamily 4 group A member 1)
- NTSR1 (neurotensin receptor 1)
- PCBP4 (poly(rC) binding protein 4)
- PDRG1 (p53 and DNA damage regulated 1)
- PDSS1 (decaprenyl diphosphate synthase subunit 1)
- PIP5K1A (phosphatidylinositol-4-phosphate 5-kinase type 1 alpha)
- PIP5K1C (phosphatidylinositol-4-phosphate 5-kinase type 1 gamma)
- PPFIBP1 (PPFIB scaffold protein 1)
- PPP1R16A (protein phosphatase 1 regulatory subunit 16A)
- PUSL1 (pseudouridine synthase like 1)
- RAD54L (RAD54 like)
- RAET1G (retinoic acid early transcript 1G)
- RBMS1 (RNA binding motif single stranded interacting protein 1)
- RETSAT (retinol saturase)
- RGPD8 (RANBP2 like and GRIP domain containing 8)
- RNF8 (ring finger protein 8)
- RPGR (retinitis pigmentosa GTPase regulator)
- SBNO2 (strawberry notch homolog 2)
- SCD (stearoyl-CoA desaturase)
- SEMA7A (semaphorin 7A (JohnMiltonHagen blood group))
- SEPTIN7 (septin 7)
- SERF2 (small EDRK-rich factor 2)
- SESN2 (sestrin 2)
- SLC1A3 (solute carrier family 1 member 3)
- SLC6A9 (solute carrier family 6 member 9)
- SOX7 (SRY-box transcription factor 7)
- SPAG17 (sperm associated antigen 17)
- SPRYD7 (SPRY domain containing 7)
- STARD5 (StAR related lipid transfer domain containing 5)
- SUMO2 (small ubiquitin like modifier 2)
- TANC2 (tetratricopeptide repeat, ankyrin repeat and coiled-coil containing 2)
- TBC1D25 (TBC1 domain family member 25)
- TCEANC2 (transcription elongation factor A N-terminal and central domain containing 2)
- TDG (thymine DNA glycosylase)
- TIPE1 (TNF alpha induced protein 8 like 1)
- TLE5 (TLE family member 5, transcriptional modulator)
- TMEM102 (transmembrane protein 102)
- TMEM222 (transmembrane protein 222)
- TMTC2 (transmembrane O-mannosyltransferase targeting cadherins 2)
- TPM4 (tropomyosin 4)
- TRIM68 (tripartite motif containing 68)
- TSPAN14 (tetraspanin 14)
- TSPAN3 (tetraspanin 3)
- TSPAN31 (tetraspanin 31)
- TSPAN5 (tetraspanin 5)
- TTC14 (tetratricopeptide repeat domain 14)
- VCF1 (VCP nuclear cofactor family member 1)
- VWA3B (von Willebrand factor A domain containing 3B)
- WTIP (WT1 interacting protein)
- ZG16B (zymogen granule protein 16B)
- ZNF169 (zinc finger protein 169)
- ZNF485 (zinc finger protein 485)
- ZNF551 (zinc finger protein 551)
- ZNF584 (zinc finger protein 584)
- ZNF692 (zinc finger protein 692)
- ZNF697 (zinc finger protein 697)
- ZNF729 (zinc finger protein 729)

Down-regulated or lower (146):
ABHD2, ABHD3, ADCY9, ADGRF1, ADM, AGTPBP1, AKAP12, ALDH1A1, ALDH1A2, ALDH1A3, ALG10B, ANKRD24, ARHGEF40, ARL6IP6, ATP5PB, BCORL1, BLOC1S4, BMERB1, BSDC1, C2CD4C, CALU, CCDC73, CFAP410, CIB1, CPOX,
CRADD, CYB561, CYBC1, CYP4F11, CYP4F22, DDTL, DHCR24, DLG1, DNAH1, DPYSL2, DVL3, E2F1, ERICH5, FANCC, FANCF, FDFT1, FGFBP1, FOSL1, FRMD6, FSD1L, GDF15, GEM, GLT8D1, GRAMD2B, GSTA1,
GTF2IRD1, HAS3, HECA, HMGB2, HMGCR, HMGCS1, HPCAL1, HSD17B7, IFIT1, IL10RB, IL13RA1, INHBA, JARID2, JUND, KRT8, KSR2, LRPAP1, LRRK1, MCL1, MCRIP1, MED22, MEGF8, MLLT6, MLXIPL, MOSPD3,
MSX2, MT1F, MTUS1, NAA38, NDUFAB1, NEBL, NFE2L3, NOTCH3, NR2F2, ORMDL1, PAG1, PDLIM5, PEX7, PFKFB4, PHF1, PIP, PLEKHM1, PRAG1, PRODH, RAB38, RARA, RBP7, RCAN1, REPS2, REV3L,
RHOQ, RND3, RNF111, RNF145, RPGR, RPL36AL, SARAF, SAYSD1, SC5D, SCAPER, SDR16C5, SEMA4F, SERPINE1, SET, SGMS2, SH3RF2, SLC66A2, SLC67A1, SLC6A17, SMAD3, SPHK2, SPRED2, SQLE, SREBF2, SS18,
SVIP, TBX3, TLR3, TM7SF2, TMC4, TMEM120A, TMEM128, TMEM14C, TMEM200A, TMX2, TYSND1, UBE2E2, UBXN8, UQCR10, VAPA, ZBTB43, ZFAND6, ZNF436, ZNF566, ZNF714, ZNRF1
